# 3d AJM

Organism: Rattus norvegicus
Source: Enrichr library TG GATES 2020
Set type: genes differentially expressed in rat or human cells and tissues after a compound
Resource: https://toxico.nibiohn.go.jp/english/

Genes (117):
Abtb3, Acad10, Acsm3, Actr2-ps1, Akr1c1, Akr1c12, Akr1c3l1, Akr1d1, Akr7a3, Aldh1a1, Aldh1b1, Ampd2, Dao, Aqp7, Asns, B3gnt2, Cadps2, Cd93, Cdc50b, Cep152, Chpt1, Clec2d2l2, Clybl, Cnpl, Col18a1,
Cpq, CRXOS, Crym, Csad, Csrp2, Cxcl9, Cyp2d4, Cyp8b1, Deptor, Dpyd, Enpp2, Epcam, Eri2, Fabp2, Fars2, Fer1l5, Fgf1, Fgf21, Fhit, Foxh1, Frg1, Galnt1, Gls2, Gnmt, Gsta3,
Gstm7, Hltf, Igf2bp3, Immp2l, Inmt, Kcnj15, Kif20b, Large1, LOC100912449, LOC102550246, Lox, Lrtm2, Mthfr, Mybl1, Nlk, Nox4, Nqo1, Obp3, Omd, Paqr9, Pcca, Pik3c2g, Pkp4, Plekhh1, Pls1,
Popdc2, Ppl, Ppm1l, Prodh1, Psmb8, Ptprj, R3hdm2, Rab30, Rad51b, Rbm48, Rbp7, Rdx, Rsrc1, Rsrp1, Sds, Selenow, Sephs2, Serpina3m, Sgcb, Slbp, Slc1a2, Slc25a21, Slco1a6, Spice1, Spink1,
Stac3, Sugct, Syne2, Thumpd1, Tirap, Tmem106b, Tmem263, Tmem79, Tnfrsf9, Trappc9, Tspyl4, Tstd3, Ugt2b34, Vps13b, Wwox, Xrn1, Zdhhc2
